Organism: Mus musculus
Source: Enrichr library SysMyo Muscle Gene Sets
Set type: genes differentially expressed in disease samples or models against controls
Resource: http://sys-myo.rhcloud.com/

Up-regulated or higher (5):
Fgf12, Myl7, Sln, Stard10, Tmem163

Gene set: MGS1229 Murine age9to12wk heart oral dose fatty acid triolein v control GSE30495
Study: GSE30495
